Set: Expressed differentially genes, PMC6987416 (Table4)
Species: Homo sapiens
Database: Enrichr library Table Mining of CRISPR Studies
Study: PMC6987416
Set type: hits from tables of published CRISPR screens

Genes (20):
- ACTN2 (actinin alpha 2)
- ADM2 (adrenomedullin 2)
- ATP2B2 (ATPase plasma membrane Ca2+ transporting 2)
- CKM (creatine kinase, M-type)
- DLEC1 (DLEC1 cilia and flagella associated protein)
- EEF1A2 (eukaryotic translation elongation factor 1 alpha 2)
- HELLS (helicase, lymphoid specific)
- MYLK2 (myosin light chain kinase 2)
- NPTX2 (neuronal pentraxin 2)
- OBSCN (obscurin, cytoskeletal calmodulin and titin-interacting RhoGEF)
- PNPLA5 (patatin like domain 5, triacylglycerol lipase)
- PRG4 (proteoglycan 4)
- PTX3 (pentraxin 3)
- PYGM (glycogen phosphorylase, muscle associated)
- RDH13 (retinol dehydrogenase 13)
- RNF146 (ring finger protein 146)
- RYR1 (ryanodine receptor 1)
- SMC2 (structural maintenance of chromosomes 2)
- THRSP (thyroid hormone responsive)
- TNNI2 (troponin I2, fast skeletal type)
